Organism: Homo sapiens
Source: Harmonizome dataset Carcinogenome Chemical Perturbation Carcinogenicity Signatures
Set type: small molecule perturbation
Association: gene-small molecule perturbation associations by differential expression of gene following small molecule perturbation
Measurement: gene expression by L1000 assay

Increased expression (19):
- MAMLD1 (mastermind like domain containing 1)
- SNAP25 (synaptosome associated protein 25)
- BMP4 (bone morphogenetic protein 4)
- NSG2 (neuronal vesicle trafficking associated 2)
- DDX10 (DEAD-box helicase 10)
- SYT2 (synaptotagmin 2)
- MNAT1 (MNAT1 component of CDK activating kinase)
- TBPL1 (TATA-box binding protein like 1)
- NPY (neuropeptide Y)
- MRPL17 (mitochondrial ribosomal protein L17)
- SYT1 (synaptotagmin 1)
- ATP6V1F (ATPase H+ transporting V1 subunit F)
- CCNE2 (cyclin E2)
- SV2B (synaptic vesicle glycoprotein 2B)
- DDX39A (DExD-box helicase 39A)
- BCS1L (BCS1 ubiquinol-cytochrome c reductase complex chaperone)
- ITGB3BP (integrin subunit beta 3 binding protein)
- ORC6 (origin recognition complex subunit 6)
- EVL (Enah/Vasp-like)

Decreased expression (25):
PUF60, PPP2R5E, SCRIB, GPAA1, LDHD, KRT14, GSDMD, DGAT1, PYCR3, SLC52A2, HSF1, THEM6, TLK2, BOP1, ANKRD10, HSPA8, ZNF7, CPSF1, PRAME, GCG, LOC128031832, HPS4, ZFTRAF1, ZC3H3, EHBP1L1

Gene set: CRCGN017_MCF10A.TP53.M_24H:C16
acrolein 102.99 um perturbation at 24 h in MCF10A.TP53.M (Carcinogenome)
